ENSG00000170846
Homo sapiens, CM4AI KOLF21J CRISPRi Gene Perturbation Atlas, Harmonizome

Up-regulated genes (214):
CGB2 DHH TRIM10 POU4F3 GLYATL3 CBY2 MTHFSD RBPMS2 C11orf91 FAM240A AKAP7 LY6G6C RAPSN CDC42 RCVRN PBOV1 TRIM55 C1QL4 C7 KCNF1 KCNG4 WRAP53 SPRR2A DEFB123 ARHGEF9
MUC22 SLC26A4 SLC2A8 CRX UCP1 LOC124904411 C20orf144 TEX48 TMEM219 FGF9 PCDHA3 ART3 OR9Q1 SLC2A2 TLE7 ZSCAN5B PAFAH1B1 NDUFAF8 BSX SRPX2 MTTP ZBED6 TTR IFNL4 SAMD5
DEFB107B DEFB131B SPNS2 APOL6 F10 CD34 AMBN DNAAF1 KLK4 CASKIN2 TRIM50 LHX5 ADRB2 QRICH2 MROH2A ZNF573 POLR3E OLFM4 SNRNP35 ZNF705D CCDC9B CFP APOF MANSC4 FOXR1
DPF3 FABP9 CACUL1 ARMC5 ATOH8 NPPA DLX3 MYMK CBX8 TRIM47 OR14A2 USP26 OOSP1 OSBP LAPTM5 GNG13 PROP1 ZNF76 EBF3 CYP4B1 COL16A1 PCDHB6 SLC25A52 KIAA1755 MARCHF10
LOC124903317 CIBAR2 SYNE3 XKR3 TMEM275 OXT HAO2 TPPP3 FBXW11 SPMAP1 BNIP3L CYB561 P2RY8 TEX13C OR51B5 DKK4 NIM1K DHRS9 LY6L SMIM31 GPRC6A ARMC10 WFDC6 HIP1 NOTCH2NLB
CSTB TMEM119 PHF3 FETUB CERKL USP12 CD79A PLCG1 PKN2 TG RORC GJA5 ZC2HC1B BEST3 SLC6A13 SAMD7 C16orf78 UTP18 FLACC1 DRC7 CGB7 OTUD6A CYSRT1 CAMK2B BCL2L15
ECM1 IL31RA SLC9A2 SLC46A2 CLRN2 CNR2 IRF8 C19orf67 PLCD4 CTRL WEE2 ADH1A CMTR1 TLR7 CRYGN DNAJC22 WFDC13 CHD9NB UGT1A7 SCRT1 CCDC17 APOBEC4 BSPH1 KHDC3L LGALS7B
OLIG3 DDHD1 RPE65 AK1 OR52N5 ABCA9 APOA5 CANX OR5A1 ZNF587 OR52N4 B4GALNT1 PRDM12 ARRDC5 ATP4B RNASE9 ZNF658 CST1 GPAT2 AICDA NHLRC4 HTR1E PLEKHA1 GALR2 WDR97
SPEM1 SLURP2 HSPA1B IRX4 SBSN NR1I3 GEMIN5 GTF2H2C SLC22A13 TMEM200A APOH MYL6 CEP295NL F5
